# BE-13-XC52_1uM

Organism: Homo sapiens
Source: Harmonizome dataset NIBR DRUG-seq U2OS MoA Box Gene Expression Profiles
Set type: drug perturbation
Association: gene-drug perturbation associations by differential expression of gene following drug perturbation
Measurement: gene expression by RNA-seq

Dose=1uM, Indolo[1,2-a]quinazolin-5(6H)-one, 7-(1H-tetrazol-5-ylmethyl)-(9CI), NAD+ ADP-Ribosyltransferase (poly(ADP-ribose)polymerase.  PARP) Inhibitors targeting PARP1 (Novartis, 9904988)

Increased expression (15):
UBA52, APRT, ELOB, RPS27, UBC, RPL36, RPL8, RPS15, RPL37A, RPLP2, CRYAB, FAU, RPS18, C19orf33, LDHB

Decreased expression (2):
SMARCD1 CAMKK2

Link: https://pubchem.ncbi.nlm.nih.gov/compound/9904988
